CPC012 HT29 6H-BRD-K79619196-10.0
Homo sapiens, Enrichr library LINCS L1000 Chem Pert

Set type: genes differentially expressed after treatment with a drug or compound
Resource: https://clue.io/

Up-regulated or higher (11):
ABCC3, ARHGAP28, ARHGDIA, CALM1, CASKIN2, GNA11, INPP5D, NMT1, SLCO5A1, TGM1, TP53BP2

Down-regulated or lower (8):
ACTL7A AREG BEX4 CASP1 CEP290 NRG1 POU5F1P4 ZNF862
